# Vitamin K4_H4

Organism: Homo sapiens
Source: Harmonizome dataset Tahoe Therapeutics Tahoe 100M Perturbation Atlas
Set type: drug perturbation
Association: gene-drug perturbation associations by differential expression of gene following drug perturbation
Measurement: gene expression by RNA-seq

Vitamin K4 perturbation in H4 cell line (Tahoe Therapeutics)

Increased expression (100):
- VEGFA (vascular endothelial growth factor A)
- MT2A (metallothionein 2A)
- AKAP12 (A-kinase anchoring protein 12)
- MSN (moesin)
- NFE2L1 (NFE2 like bZIP transcription factor 1)
- TPM3 (tropomyosin 3)
- MAST4 (microtubule associated serine/threonine kinase family member 4)
- STK17B (serine/threonine kinase 17b)
- GOLGB1 (golgin B1)
- MACF1 (microtubule actin crosslinking factor 1)
- TXNIP (thioredoxin interacting protein)
- IFIT2 (interferon induced protein with tetratricopeptide repeats 2)
- B2M (beta-2-microglobulin)
- IMMP2L (inner mitochondrial membrane peptidase subunit 2)
- ZNF160 (zinc finger protein 160)
- EHBP1L1 (EH domain binding protein 1 like 1)
- ETS1 (ETS proto-oncogene 1, transcription factor)
- MYO1B (myosin IB)
- ITGA2 (integrin subunit alpha 2)
- EEF2 (eukaryotic translation elongation factor 2)
- OR51B5 (olfactory receptor family 51 subfamily B member 5)
- MAP4K4 (mitogen-activated protein kinase kinase kinase kinase 4)
- PLAUR (plasminogen activator, urokinase receptor)
- RHBDF2 (rhomboid 5 homolog 2)
- MCL1 (MCL1 apoptosis regulator, BCL2 family member)
- SPRED1 (sprouty related EVH1 domain containing 1)
- HDAC9 (histone deacetylase 9)
- PDCD4 (programmed cell death 4)
- EEF1G (eukaryotic translation elongation factor 1 gamma)
- MYH9 (myosin heavy chain 9)
- AKAP9 (A-kinase anchoring protein 9)
- AFF1 (ALF transcription elongation factor 1)
- ZNF148 (zinc finger protein 148)
- PPFIBP1 (PPFIB scaffold protein 1)
- ROBO2 (roundabout guidance receptor 2)
- DOCK5 (dedicator of cytokinesis 5)
- USO1 (USO1 vesicle transport factor)
- BPTF (bromodomain PHD finger transcription factor)
- ZNF146 (zinc finger protein 146)
- MYADM (myeloid associated differentiation marker)
- ZNF841 (zinc finger protein 841)
- ZBTB20 (zinc finger and BTB domain containing 20)
- MT1X (metallothionein 1X)
- LRP1B (LDL receptor related protein 1B)
- CHRM3 (cholinergic receptor muscarinic 3)
- CAMSAP2 (calmodulin regulated spectrin associated protein family member 2)
- PPIP5K2 (diphosphoinositol pentakisphosphate kinase 2)
- ARHGAP5 (Rho GTPase activating protein 5)
- HIVEP2 (HIVEP zinc finger 2)
- METTL15 (methyltransferase 15, mitochondrial 12S rRNA N4-cytidine)
- TXNRD1 (thioredoxin reductase 1)
- UACA (uveal autoantigen with coiled-coil domains and ankyrin repeats)
- SKAP2 (src kinase associated phosphoprotein 2)
- IFIH1 (interferon induced with helicase C domain 1)
- MYL6 (myosin light chain 6)
- VMP1 (vacuole membrane protein 1)
- LENG8 (leukocyte receptor cluster member 8)
- FOSL2 (FOS like 2, AP-1 transcription factor subunit)
- MPP2 (MAGUK p55 scaffold protein 2)
- BTBD10 (BTB domain containing 10)
- LIN7C (lin-7 cell polarity scaffold C)
- PRRG1 (proline rich and Gla domain 1)
- TMEM106B (transmembrane protein 106B)
- UMAD1 (UBAP1-MVB12-associated (UMA) domain containing 1)
- CD47 (CD47 molecule)
- SKIL (SKI like proto-oncogene)
- KLF7 (KLF transcription factor 7)
- PRKCE (protein kinase C epsilon)
- HSPA8 (heat shock protein family A (Hsp70) member 8)
- RALGAPA2 (Ral GTPase activating protein catalytic subunit alpha 2)
- SLC1A5 (solute carrier family 1 member 5)
- TLN1 (talin 1)
- PLEKHA2 (pleckstrin homology domain containing A2)
- SRBD1 (S1 RNA binding domain 1)
- SDCCAG8 (SHH signaling and ciliogenesis regulator SDCCAG8)
- EFL1 (elongation factor like GTPase 1)
- SERPINE1 (serpin family E member 1)
- R3HDM2 (R3H domain containing 2)
- PPP2R5C (protein phosphatase 2 regulatory subunit B'gamma)
- SMYD3 (SET and MYND domain containing 3)
- C1S (complement C1s)
- CDK19 (cyclin dependent kinase 19)
- SGCE (sarcoglycan epsilon)
- FARS2 (phenylalanyl-tRNA synthetase 2, mitochondrial)
- HNRNPH3 (heterogeneous nuclear ribonucleoprotein H3)
- LIMCH1 (LIM and calponin homology domains 1)
- VPS41 (VPS41 subunit of HOPS complex)
- TNIP1 (TNFAIP3 interacting protein 1)
- SPARC (secreted protein acidic and cysteine rich)
- NUDCD3 (NudC domain containing 3)
- SVIL (supervillin)
- CLCN3 (Cl-/H+ antiporter 3)
- HERC5 (HECT and RLD domain containing E3 ubiquitin protein ligase 5)
- RPL21 (ribosomal protein L21)
- APLP2 (amyloid beta precursor like protein 2)
- SPACA6 (sperm acrosome associated 6)
- LIMS1 (LIM zinc finger domain containing 1)
- RCN1 (reticulocalbin 1)
- EXOC4 (exocyst complex component 4)
- RPL35 (ribosomal protein L35)

Decreased expression (100):
HSPA5, GAPDH, IGFBP3, COL6A3, HSP90B1, FNDC3B, SLC7A11, TRA2A, CXCL8, AHNAK, CANX, FN1, ANXA2, PTMA, LMAN1, TRIO, TMSB10, SQSTM1, KYNU, HILPDA, NAV2, LOX, LCORL, KDM3A, RAB7A,
HYCC1, GNB1, RLF, EXT1, SMURF2, SLC38A1, PGK1, NLGN1, AFF4, GNPDA1, CADM1, NAP1L1, WSB1, MAP1B, NDRG1, GNAS, TUBB, LDHA, RAB1A, ERO1A, GFPT1, SPAG9, NUCKS1, TNS3, NIPBL,
EIF2AK3, HDLBP, TPM4, CLINT1, ARID4B, MARCHF6, PTGS2, CNOT2, YWHAE, CD44, COL5A1, PTK2, ZFAND3, GARS1, MDM2, IGFBP5, HNRNPA2B1, MXI1, SEMA3A, VCL, ANLN, ERLEC1, HLA-B, TOP2A, SEC31A,
FUS, SENP5, CTBP2, USP3, MTDH, SERPINH1, SCFD2, RABGEF1, WDR45B, NPM1, SMC4, MAP4, ABL2, DYRK1A, EIF3H, INHBA, RACK1, HIBADH, FNIP1, BIRC6, SEPTIN7, GLG1, PTPRG, CDK13, TAX1BP1
